Organism: Homo sapiens
Source: Enrichr library LINCS L1000 Chem Pert
Set type: genes differentially expressed after treatment with a drug or compound
Resource: https://clue.io/

Up-regulated or higher (161):
SERPINF1, TPP1, UGDH, FASTKD5, AGT, ZNF264, BEX4, ZNF91, TSPAN7, KLK2, NOD2, GLUL, THY1, EGR3, MT1E, SCG5, GUCY1B1, CTSB, MAFB, MS4A1, MAP2, FOSL1, MICB, KLHL24, HSPA6,
DCX, ACKR3, TRIO, GNAL, MIR22HG, ADIRF, TIPARP, GEM, FHL1, HSPB8, ANK2, IDS, GM2A, ATP6V1D, SAT1, SYT1, FOXJ3, XIST, PLTP, SCD, EMP3, PLEKHB2, GREM1, PMAIP1, STX1A,
ABCA1, NUP58, NEBL, MAFF, TUBB2A, LMO3, ZNF83, VDAC1, LGALS3, GNPDA1, SPOCK1, SFN, EPB41L3, ESR1, MYCL, MMP3, NCF1C, CHERP, MPPED2, ITPR1, VEGFA, ALDH5A1, HIRA, LY86, SCPEP1,
MINDY1, EPHX1, PCP4, ABCC1, HBEGF, H2BC21, HLA-DMA, GPM6A, SDC4, IRF8, PRNP, GUCY1A1, SERPINB2, OLFML2A, OGN, GCLC, ICAM1, PSAP, JAG1, TICAM1, PHLDA2, ZBTB18, RSL1D1, RIOK3, SAMD4A,
ANXA9, GPR137B, DIO1, ABAT, AMOTL2, PER2, SCUBE2, KPNA4, CYP4B1, PDE2A, CDK5R1, CD52, DACH1, HMOX1, MME, PHLDA1, CLU, CRABP2, H2BC5, TGM4, DCLK1, LGALS1, RNMT, KDM4B, CD9,
UTP14A, SIN3B, GPX3, H1-2, GREB1, C1orf54, TNS1, PHACTR1, MXRA7, MCTP1, RBM48, CRABP1, SPEN, CES1, AHNAK2, PEG3, HLA-DQA1, ARPP19, TPD52, ALB, ASAH1, GADD45A, PNMA1, CTSA, CDKN1C,
BHMT2, ATF3, SNN, CELF2, LAMP1, SLC39A6, RND3, GAD1, EGR1, CCN1, CXCL14

Down-regulated or lower (108):
- S100A7 (S100 calcium binding protein A7)
- DLGAP5 (DLG associated protein 5)
- AMIGO2 (adhesion molecule with Ig like domain 2)
- SORL1 (sortilin related receptor 1)
- MUC5B (mucin 5B, oligomeric mucus/gel-forming)
- LUM (lumican)
- ECD (ecdysoneless cell cycle regulator)
- CDC25B (cell division cycle 25B)
- HOXC6 (homeobox C6)
- SFRP1 (secreted frizzled related protein 1)
- HNRNPAB (heterogeneous nuclear ribonucleoprotein A/B)
- CDC20 (cell division cycle 20)
- CCNA2 (cyclin A2)
- IGFBP4 (insulin like growth factor binding protein 4)
- TLE4 (TLE family member 4, transcriptional corepressor)
- KIF20A (kinesin family member 20A)
- DLK1 (delta like non-canonical Notch ligand 1)
- H2AX (H2A.X variant histone)
- DNAJC12 (DnaJ heat shock protein family (Hsp40) member C12)
- PRC1 (protein regulator of cytokinesis 1)
- POLE2 (DNA polymerase epsilon 2, accessory subunit)
- TOP2A (DNA topoisomerase II alpha)
- MTHFD2 (methylenetetrahydrofolate dehydrogenase (NADP+ dependent) 2, methenyltetrahydrofolate cyclohydrolase)
- BUB1 (BUB1 mitotic checkpoint serine/threonine kinase)
- OAS1 (2'-5'-oligoadenylate synthetase 1)
- HOXB7 (homeobox B7)
- PSMG1 (proteasome assembly chaperone 1)
- DDIT4 (DNA damage inducible transcript 4)
- PURA (purine rich element binding protein A)
- HSPA1A (heat shock protein family A (Hsp70) member 1A)
- ADGRG2 (adhesion G protein-coupled receptor G2)
- NEK7 (NIMA related kinase 7)
- MSH2 (mutS homolog 2)
- TSPAN8 (tetraspanin 8)
- CCND3 (cyclin D3)
- RARRES1 (retinoic acid receptor responder 1)
- KRT15 (keratin 15)
- DNAJC9 (DnaJ heat shock protein family (Hsp40) member C9)
- UNG (uracil DNA glycosylase)
- S100A8 (S100 calcium binding protein A8)
- ANP32E (acidic nuclear phosphoprotein 32 family member E)
- RPS27L (ribosomal protein S27 like)
- CENPA (centromere protein A)
- VRK1 (VRK serine/threonine kinase 1)
- LTF (lactotransferrin)
- TTK (TTK protein kinase)
- DND1 (DND microRNA-mediated repression inhibitor 1)
- MYLK (myosin light chain kinase)
- SMC4 (structural maintenance of chromosomes 4)
- YKT6 (YKT6 vesicular SNARE protein)
- DPYSL2 (dihydropyrimidinase like 2)
- TNFSF10 (TNF superfamily member 10)
- RRM2 (ribonucleotide reductase regulatory subunit M2)
- GALE (UDP-galactose-4-epimerase)
- JADE2 (jade family PHD finger 2)
- H2AZ2 (H2A.Z variant histone 2)
- WIPF1 (WAS/WASL interacting protein family member 1)
- PLAC8 (placenta associated 8)
- BLMH (bleomycin hydrolase)
- VOPP1 (VOPP1 WW domain binding protein)
- TBC1D4 (TBC1 domain family member 4)
- RGS2 (regulator of G protein signaling 2)
- HSPA8 (heat shock protein family A (Hsp70) member 8)
- MTUS1 (microtubule associated scaffold protein 1)
- TGFBR2 (transforming growth factor beta receptor 2)
- USP18 (ubiquitin specific peptidase 18)
- CEP55 (centrosomal protein 55)
- DKK1 (dickkopf Wnt signaling pathway inhibitor 1)
- ITM2A (integral membrane protein 2A)
- NMI (N-myc and STAT interactor)
- TMPO (thymopoietin)
- FCGBP (Fc gamma binding protein)
- ASPM (assembly factor for spindle microtubules)
- CKS2 (CDC28 protein kinase regulatory subunit 2)
- HPGD (15-hydroxyprostaglandin dehydrogenase)
- ATP1B1 (ATPase Na+/K+ transporting subunit beta 1)
- FAR2 (fatty acyl-CoA reductase 2)
- AK1 (adenylate kinase 1)
- NNMT (nicotinamide N-methyltransferase)
- BLVRA (biliverdin reductase A)
- PSPH (phosphoserine phosphatase)
- SLC27A2 (solute carrier family 27 member 2)
- LPAR1 (lysophosphatidic acid receptor 1)
- GABRP (gamma-aminobutyric acid type A receptor subunit pi)
- HPF1 (histone PARylation factor 1)
- GTPBP8 (GTP binding protein 8)
- SRGN (serglycin)
- CHGB (chromogranin B)
- INTS3 (integrator complex subunit 3)
- AKAP7 (A-kinase anchoring protein 7)
- TMEM100 (transmembrane protein 100)
- TYMS (thymidylate synthetase)
- ATG3 (autophagy related 3)
- AURKA (aurora kinase A)
- MBNL1 (muscleblind like splicing regulator 1)
- DCN (decorin)
- H1-0 (H1.0 linker histone)
- H4C3 (H4 clustered histone 3)
- GLRX (glutaredoxin)
- ADAM10 (ADAM metallopeptidase domain 10)
- CCNB2 (cyclin B2)
- SLC26A2 (solute carrier family 26 member 2)
- PAPSS2 (3'-phosphoadenosine 5'-phosphosulfate synthase 2)
- PCNA (proliferating cell nuclear antigen)
- LAPTM4B (lysosomal protein transmembrane 4 beta)
- CMAHP (cytidine monophospho-N-acetylneuraminic acid hydroxylase, pseudogene)
- PDS5A (PDS5 cohesin associated factor A)
- ID2 (inhibitor of DNA binding 2)

Gene set: LJP005 HCC515 24H-CGP-60474-0.37
